BTK knockdown 96h HCC515
Homo sapiens, Enrichr library L1000 Kinase and GPCR Perturbations

Set type: genes differentially expressed after knockdown, knockout, mutation or overexpression of the named gene
Resource: https://clue.io/

Up-regulated or higher (300):
USP27X MGAT1 ITPA CEP57 DDX18 TRMO TMOD2 THOC5 PATZ1 TLX2 TBC1D19 VCX2 ARFGEF1 HERC2P3 PVRIG IGBP1 MLLT3 KLF6 USP22 GPR85 RAP2B NR2C2 IKZF1 OGFOD2 MAST1
CCT8L2 CPEB3 OCA2 EPCIP STAMBPL1 NDUFAF5 DNAAF1 MAP1LC3C TBCE IK DND1 H2BC15 ELP6 CCDC40 OSBPL7 CSNK1D CREBZF DHRS7B DAXX POU1F1 WRNIP1 RNH1 RBFA PREPL ERC1
MRPL18 CEP135 BCL2 RPL7 EPAS1 SHMT1 TIMM10B ZNF391 AP1S2 ARRB1 TFCP2L1 PIM2 MTMR8 RAVER2 RANBP1 TUSC2 SYT17 KRT35 RAP1GAP2 SLC48A1 DKFZP547G183 RHBG LOC1720 ZBTB25 SCRN3
STAU2 TM2D3 CANT1 AKAP11 LINC00837 ATP6V0E1 C3orf36 DOCK6 SEPTIN2 SRC CNOT8 SLC43A3 NOP16 BCL3 CDKL3 ADARB2 RPS29 CRYGC TMEM248 FAM13C XYLB LPL SENP5 H2AC17 FASTKD2
GABPA MLL4 APOOL FAM182B KATNB1 SLC39A9 FAS GPT ZNF471 RAB9BP1 PPARA HDAC6 MCF2L2 OR11A1 MCM3AP-AS1 EEF1AKMT2 HOXA4 LMTK2 HDLBP SAMD9 HSPB1 RPL5 BMP2K ZNF33B TUBGCP5
CCL17 MRTFA PVT1 PDE6C OGFOD1 PPP4R3B NISCH HMG20A MYH15 ACSF2 UTP14A FBXL18 ZNF675 KIF25-AS1 EPB41L5 DSTYK MIOS MSH4 HGC6.3 DNPEP SSTR1 PRKD3 MGAT4A TBX2 TBX4
TBL3 EPHA7 MAP2K5 EYA1 POU3F4 TMEM47 SPAG6 GP5 CXXC1 RPS14 HTR5A ZNF174 POLM QTRT1 HERC2 LATS1 MAPK4 MCM3AP FBXL8 SPARCL1 QARS EPO LOC644450 H2AC18 FLAD1
BCL2L1 NDUFB4 TPTE SLC25A31 RPL6 AURKC HEMK1 LMAN1 ZNF197 KIDINS220 DMP1 ASIP TUBBP5 PGC ATXN7L1 HADH MAU2 TIGD6 DCLRE1B SUPT6H MS4A5 FBXO40 AP4E1 FAM193A MAL
SNTG2 COBL HES2 GMPPB SNHG3 ADRA1A SMIM14 NXF3 RPS2 CGREF1 H4C13 MATN1 ABCC9 ZNF614 H4C7 DROSHA MMP27 ZSCAN31 EPB41L4A PIK3C3 LTF ZNF141 MAGEA8 KCNA1 HS6ST1
ETAA1 OGG1 COL2A1 KIAA0087 CUTC TMEM259 PMS2P1 RCHY1 ZNF780B RXFP3 RIPOR2 MUC4 LRRC3 MRNIP PACS1 PCDHGC3 LOC100130741 SLC25A14 FBXO4 CTAGE1 HLCS MATN4 LOC100134713 NOP14-AS1 SEC62
PSORS1C1 HSP90AB1 SPACA1 MRPS11 HYAL2 LINC01963 BPESC1 PSMD9 INTS1 PTH1R QPCTL VIPR2 ZFPL1 GLO1 AKT2 CACNA1G SNRNP70 ZNF37BP CFAP46 HMBOX1 PRELID3A EIF4EBP2 ALPL POLR1F SLIT1
ZYX NR2F6 GSE1 BRD8 TBCD DAPK3 PURG PCDHGA11 TRGV5 HLX CPLANE2 HCRTR1 PLEKHH3 VAV3 TRPC5 ZC3H7A OR3A2 LDHAL6B CYP2U1 MAPKAPK2 ALS2CL PKD2L2 RPP14 RAB6B DCAKD

Down-regulated or lower (300):
ACTR5, ADCY1, ADGRE3, ANKRD1, ANXA13, ANXA2, AR, ARL4D, ASB8, ASIC3, ATPAF2, ATRN, BARX2, BBS7, BEAN1, BEGAIN, BIRC5, BMP6, BRD7P3, BRS3, BUD31, C10orf88, CACNA1A, CACNA1I, CALML3,
CAMSAP2, CAPZB, CASP10, CASP4, CCDC102B, CCDC25, CCDC69, CCKAR, CD151, CD160, CD44, CDK6, CDKN2D, CEACAM21, CEACAM3, CENPB, CEP104, CES1P1, CETN1, CHRNA10, CHST12, CLEC16A, CLEC2D, CLIP1, CLOCK,
CNTNAP1, COL1A1, COL3A1, COLQ, COX5B, CRADD, CTC1, CTPS2, CYFIP1, CYP2C19, CYP2D6, CYP3A43, DERL2, DIAPH1, DKFZP434A062, DKKL1, DLGAP2, DLX4, DOK2, DPP6, DTNB, DUSP9, DUX1, ECE2, EDA2R,
ENOPH1, ENPP4, ERCC5, ETV7, EVPL, EXOC6B, EYA2, FAM182A, FANCE, FCHO1, FEN1, FGF7, FIP1L1, FKBP4, FOXN1, GAS8-AS1, GBP1, GCGR, GDF15, GFI1, GFOD3P, GHRH, GJB4, GMEB1, GNAS,
GNL3L, GPATCH4, GPR3, GRAP2, GSN-AS1, GVINP1, GZMH, H3C7, H4C3, H4C4, HELLS, HFE, HIF1AN, HLA-A, HLA-C, HLA-DQA1, HOXA3, HSPA1L, ICMT, IER3, IFNA17, IFNA7, IGFBP2, IGHG1, IL2,
IL21, IL3, IL33, INSRR, INTS8, INVS, IQSEC2, IRF2, ISCA1, ITGA2, KCNG2, KCNH6, KCNJ14, KCNJ2, KCNK5, KCNK7, KEL, KIAA1654, KIR2DL5A, KIR3DL3, KLRC4, KLRD1, KRT3, KRT8P12, KRTAP5-9,
KXD1, LGALS13, LIG4, LIM2, LINC00328, LINC03124, LOC100287483, LOC729799, LOC80054, LONRF3, LRRC20, LRRC8E, LRRFIP2, LTK, MACF1, MAP2K4, MAP6D1, MAP7D1, MBD3, METAP1, MGC4859, MICAL2, MICALL1, MORC1, MRTO4,
MTO1, MYH6, MYOG, NAA16, NAA35, NCAPD3, NCBP3, NCLN, NDUFAF4, NDUFS4, NECTIN2, NEMP1, NFAT5, NIPAL3, NPAP1, NRDE2, NTSR1, NUP160, NUP54, OGN, OR12D2, OR2J2, OR52A1, OR6A2, OSBP,
OXT, PARVB, PBX2, PDE6B, PDX1, PEG10, PGAP4, PHF20L1, PIDD1, PLEKHB1, PNMA2, POLB, POU2F2, POU6F1, PRKG2, PRKRA, PRPS1L1, PRUNE1, PRX, PSMA1, PSMD2, PTGDR, PTGER1, RAB5IF, RAD23A,
RADX, RAI14, RAMP3, RDH8, RERE, RFPL3, RGSL1, RND1, RRH, SAFB2, SALL2, SAXO6, SCG2, SCLY, SCNN1D, SEMA4A, SEMA6D, SERPINI2, SH3BGRL3, SIGLEC5, SIK3, SIRT6, SIX5, SLC26A10P, SLC26A4,
SLC30A4, SLC33A1, SLC38A12, SLC9A7, SMC5, SMPD1, SNIP1, SNTB2, SPART, SPATA6, SPRY4, STAT1, STK11, SYT12, SYT5, TAP2, TCEAL1, TCL1A, TCL6, TDP2, TIMELESS, TMBIM4, TNFSF11, TNK1, TOLLIP,
TRAC, TRIM33, TRIM48, TROAP, TRPC7, TRPM6, TSSC4, TUBA3C, TUBB1, UBB, UNC119B, UXS1, VEZT, VIM, VPS37C, VWA7, WDR77, WWC3, YWHAZ, ZBTB43, ZFP37, ZHX3, ZNF180, ZNF358, ZZEF1
